# resveratrol DB02709 human GSE36930 sample 3498

Organism: Homo sapiens
Source: Enrichr library Drug Perturbations from GEO
Set type: genes differentially expressed after treatment with a drug or compound
Resource: http://www.ncbi.nlm.nih.gov/geo/

Up-regulated or higher (349):
H2BC14, SLC15A4, PTGDR, SHTN1, TNFSF13B, MYADM, CYBRD1, HNRNPA2B1, TDP2, JUN, NAGK, LDLR, ANPEP, JCHAIN, HSPA1A, RPS23, MBNL2, JOSD1, ARF6, PSMB4, GLG1, NBPF20, HLA-C, HNRNPD, RPL8,
PGD, MCL1, TRGV5, MYBL1, RPS14, HPS3, MARCHF6, PRPF38A, RNF130, SRSF11, SYNE2, API5, ALDH2, G3BP1, ATP6AP2, PCNP, NFE2L2, ROCK1, TM9SF3, PRNP, RGS2, BTG1, CBLB, VCAN, RRN3P2,
PITPNC1, PRF1, LPCAT2, RBM5, MT2A, RPS28, CLEC2B, PSMC2, DMXL2, CGGBP1, TMBIM6, CYB5B, PIK3R1, CD14, WTAP, WAC, IDI1, PPP2CA, RPS15A, CPD, RHBDD2, MAT2A, ADGRE1, SNORA22, TMSB4XP6,
H3-3B, STK39, TOB2, LDHB, SRP14, SNORA38B, MXD1, CEBPD, ADAM10, SULF2, COMMD2, UPK3BL1, CST7, CTSS, RUNX3, KIAA1143, PTCD3, USP3, STX11, ANXA6, SBDS, SLIRP, TXNIP, DUSP1, TMSB4X,
ANXA1, NAA50, YME1L1, NOMO2, GNG2, LYZ, RAB7A, SRPRA, C1orf21, S100A10, GPR174, KLF3, CANX, APLP2, PRKCQ, NPC1, PPP2R5C, JUP, HIF1A, CSNK2B, CCNT1, ARIH1, CASP1, SAT1, PABPN1,
PTGER2, ARL4C, ANKIB1, CD3G, LEPROTL1, PECAM1, NDUFB5, FGFBP2, OLFM4, NIP7, IMMT, NUDT21, SPOCK2, MT1F, CD8A, ANTXR2, CCL4, LNPEP, SLC12A6, RPL41, GZMK, PIAS1, MAN1A1, SPON2, KLRB1,
ARL2BP, BMS1P20, ARL6IP1, TREM1, ATP2B4, CD55, MPEG1, GNPTAB, DNAJB6, RPS6, ADGRE5, HSD17B11, C1orf162, IFI30, EMP3, TRAM1, NBPF1, IGSF6, AHR, GZMH, PAK2, RAB5IF, CLDND1, NRAS, CXCL8,
MDM2, MAPK1IP1L, SPCS3, GABARAPL1, TRIB1, RHOA, PRKCSH, SRP72, NAAA, FDFT1, BTN3A1, HSP90B1, PTCH1, DUSP11, CCDC59, ZBTB33, RAB5C, HSPA5, BRD10, SLC31A1, TNFAIP3, ABHD5, PURA, GABARAP, PYHIN1,
TMED2, CTNNB1, ARF2P, JAK1, FPR1, FOS, MALAT1, IL1B, TENT4B, TMEM123, CAST, TKTL1, PRDM1, CEMIP2, POLR2H, ATP1A1, HP1BP3, H3-5, NXF1, LAPTM5, TKT, TRAT1, DNAJB1, NDUFS5, ALOX5AP,
HLA-DPB1, KLF12, LOC283788, ACTN4, NUCLEOLIN, SLFN5, TGFBR3, RAB31, TUG1, RPL5, CNOT6L, CD46, ACTR2, TMEM50A, AREG, PARP8, POLR2J3, CDC42SE2, DYRK1A, RSL1D1, ZFP36L2, CEP78, CYFIP2, GSTP1, IER3,
LY75-CD302, SCP2, NAMPT, ARGLU1, PA2G4, AOAH, SLA, SLC38A1, SOS1, VIM, PTENP1, ATXN7, TMOD3, PDIA6, RBM39, EIF3CL, DICER1, MAPK1, CHP1, C5AR1, PARP4, CLC, ZNF91, BTN3A2, TCP1,
NBPF10, ARPC2, SUMO2, B4GALT5, TMEM170A, PJA2, PAPOLA, ELOVL5, TMCC3, CYRIA, ANXA5, DENND6A, UBE2K, PROK2, PAN3, BCLAF1, DPP4, HNRNPAB, NFKBIA, S100A12, KLF7, REL, SDHB, DENND2D, SEC31A,
H3C11, STK38, CYTIP, ADGRG1, TIA1, SF3B1, CD44, AQP9, GNG10, MSL2, STK17B, H1-4, ATP5F1C, EVI2B, CTDSPL2, EOMES, CAMK4, SCARNA12, F2R, LOC441259, EIF5, TNPO1, CCR1, KLRG1, CASP8,
UBE2D3, DUSP6, PLA2G7, PTEN, MRPL51, NR4A2, LOC285847, CCAR1, PRKCH, DERL1, SLC71A1, NKG7, LAPTM4A, SDCBP, LITAF, DSC2, SLC16A6, IDS, RNPC3, STAT3, TMEM71, BHLHE40, ID2, PTGS2

Down-regulated or lower (251):
EIF3D, ARPC1B, HLA-G, RPLP2, DAD1, CTSD, GPX1, SNORD29, RFLNB, SNORD68, SNORA16A, SLC25A6, HEBP2, LSP1, GNLY, DMTN, MMD, SPARC, GRN, ARHGAP1, CORO1B, IFIT1B, MYD88, HBB, UCP2,
CD68, H2AC18, RN7SK, RPL10, S100A9, UBC, DNM1P46, RPL39, RPSA, PNRC1, MPP1, COTL1, ATP6V0E1, HLA-DMA, RPL18A, CNN2, IL2RG, ALAS2, TIMP1, SNORA48, HLA-DRB3, TCF4, SLC44A2, RPL13AP5, SLC25A39,
BIN1, MKNK2, LRRC37A4P, PPIAL4C, FADS2, TNFSF10, F13A1, CORO1A, RPS20, HBA1, CDC42EP3, OAZ1, SMAP2, PTP4A2, FKBP8, CD27, HLA-DQB1, RPL13AP20, CEACAM8, SH2D1B, CD79A, HLA-DRB1, H2BC12, RNPS1, DUSP7,
FCER1G, RNU5E-1, TSPAN14, RNU1-3, SNORD116-19, RPSAP15, PLAC8, INPP5D, SCIMP, SNORD116-14, ITM2A, SH3BGRL2, PI4KA, SNORD116-1, UBE2Z, HLA-DRB4, LST1, SNORD104, UBB, C3AR1, HLA-H, ARHGDIB, LYN, B2M, TMSB10,
CD3D, ECE1, FCER2, SNCA, NRGN, GMPR, SNORD33, SNORD5, TENT5C, CAPNS1, CYTH1, SLC25A37, RNA18S5, ACTG1, MS4A1, STRADB, SNORD116-5, SERPINA1, PTMA, CD74, KIF2A, SNORA70, BSG, RN7SL1, ST6GAL1,
ASCC2, OSBPL10, CAP1, CYTOR, THBS1, PRKAR2B, SNORD32A, IFI6, CFD, RPS11, SELENBP1, PFN1, BCL2L1, DCAF12, P2RX1, MARCHF8, RAB1B, TRAPPC1, TREML1, ICAM2, HLA-DRA, CCND3, FLT3LG, PPIA, TMEM63A,
RPS27, LOC653653, RPL35A, SNX17, PSMF1, SNORA71D, SNORD116-20, LRRC37A, ALOX5, SNORD116-24, SNORD13, RIPOR2, HPCAL1, MKRN1, HCK, CD151, RMRP, EIF5AL1, SMA4, RNU1-28P, POTEE, SNORD57, MEF2C, SIRPB1, TUBB1,
SNORD35A, RNU2-1, CTSW, SNORA3A, BANK1, SIGLEC14, GUSBP15, HLA-J, LRRC37A3, SLC4A1, LRRC37A2, JAM3, SNORD14C, NHERF1, FCN1, RPLP0, GUSBP1, HLA-DPA1, SNORD13P3, PPBP, LY6E, CD22, SNORD95, AHSP, ITGB3,
LGALS9C, RPL13A, RPS8, TLN1, RNPEP, RBX1, PTGS1, SNORD116-15, LILRA3, CST3, CLU, SNORD41, RPL34, FBL, EEF1G, RPL23A, ATP2A3, ACTB, LRRC25, GASK1B, NOP53, CA1, SNORA7B, PTPRCAP, CD180,
PLP2, H2AC20, ARHGAP45, TSPAN33, RAC2, RPL15, POTEM, ADIPOR1, KLRC4-KLRK1, RPS19, HLA-DMB, YBX3, SLC38A2, ARRB2, SNORD116-7, MYL6, ARF1, IL32, PTPN6, FCGR2B, CDK14, PSAP, GUSBP9, PLCG2, RIN3,
FCMR

Study: GSE36930
